Organism: Homo sapiens
Source: Enrichr library LINCS L1000 Chem Pert
Set type: genes differentially expressed after treatment with a drug or compound
Resource: https://clue.io/

Up-regulated or higher (12):
- ARRB2 (arrestin beta 2)
- ASMT (acetylserotonin O-methyltransferase)
- BABAM2 (BRISC and BRCA1 A complex member 2)
- BRD4 (bromodomain containing 4)
- DBP (D-box binding PAR bZIP transcription factor)
- DBT (dihydrolipoamide branched chain transacylase E2)
- GABRP (gamma-aminobutyric acid type A receptor subunit pi)
- HCG4 (HLA complex group 4)
- HEMK1 (HemK methyltransferase 1, mitochondrial release factors N(5)-glutamine)
- HRH3 (histamine receptor H3)
- KDELR2 (KDEL endoplasmic reticulum protein retention receptor 2)
- NCK2 (NCK adaptor protein 2)

Down-regulated or lower (17):
ABHD6, BMAL1, CBLL1, CEP72, CTNNAL1, DTL, HAX1, HNRNPA3, ITGB5, JUN, KAT6B, NTRK2, NUDT21, PCNA, PSORS1C2, PUF60, TM4SF1

Gene list: CPC012 VCAP 6H-BRD-A67438293-10.0
